Gene list: CPC014 MCF7 24H-BRD-K52911425-10.0
Species: Homo sapiens
Database: Enrichr library LINCS L1000 Chem Pert
Set type: genes differentially expressed after treatment with a drug or compound
Resource: https://clue.io/

Up-regulated or higher (80):
RAD50, CCNA2, KCNN4, PPP1R17, GLO1, ERBIN, RENBP, TMEM230, EI24, B9D2, DYRK1B, DSTNP2, DPY19L4, NCK2, NR0B1, SRSF11, SMNDC1, NOX4, PPFIBP1, LMO4, CLU, DPT, EDA, PPP2R5D, HTR3A,
ELP4, CTTN, NR0B2, HSPA1L, AKAP13, TMEM8B, ADCY9, HIC2, DPYSL4, TAF1A, DUSP22, PNP, ENSA, PLPBP, KYAT3, FRS2, WSB1, ZNF451, CLASP2, ICOS, EBP, ITGB6, CCL17, IFNGR1, DTX2,
IRS4, HNRNPA3, EYA2, EPOR, CEP68, ESM1, MIA2, ADAMTS8, CEP164, ADA, TCTA, GGCX, ETV2, CAV2, ATP2B1, HLA-DRA, APMAP, HNRNPM, GABBR2, ITGA8, CEBPD, SMC1A, IL22RA1, FBXO9, HMOX1,
IKBKB, CLEC4A, ITGB2, GSTT4, ITGAE

Down-regulated or lower (139):
- SATB1 (SATB homeobox 1)
- ERG (ETS transcription factor ERG)
- GMPR2 (guanosine monophosphate reductase 2)
- FGF18 (fibroblast growth factor 18)
- ELMO1 (engulfment and cell motility 1)
- ATP2B4 (ATPase plasma membrane Ca2+ transporting 4)
- FRAT2 (FRAT regulator of Wnt signaling pathway 2)
- CD86 (CD86 molecule)
- CDC16 (cell division cycle 16)
- GRK3 (G protein-coupled receptor kinase 3)
- GRIN2C (glutamate ionotropic receptor NMDA type subunit 2C)
- HROB (homologous recombination factor with OB-fold)
- DCAKD (dephospho-CoA kinase domain containing)
- NUSAP1 (nucleolar and spindle associated protein 1)
- H2BC5 (H2B clustered histone 5)
- SACK1E (scaffolding CK1 anchoring protein E)
- GABRG2 (gamma-aminobutyric acid type A receptor subunit gamma2)
- ARL1 (ARF like GTPase 1)
- H2AC8 (H2A clustered histone 8)
- ZC2HC1C (zinc finger C2HC-type containing 1C)
- GFRA2 (GDNF family receptor alpha 2)
- ATP8B2 (ATPase phospholipid transporting 8B2)
- JMJD6 (jumonji domain containing 6, arginine demethylase and lysine hydroxylase)
- FERMT2 (FERM domain containing kindlin 2)
- DDOST (dolichyl-diphosphooligosaccharide--protein glycosyltransferase non-catalytic subunit)
- DBN1 (drebrin 1)
- GNB3 (G protein subunit beta 3)
- ANXA3 (annexin A3)
- ACTB (actin beta)
- ALDH6A1 (aldehyde dehydrogenase 6 family member A1)
- GARNL3 (GTPase activating Rap/RanGAP domain like 3)
- APAF1 (apoptotic peptidase activating factor 1)
- GNPDA1 (glucosamine-6-phosphate deaminase 1)
- GHRHR (growth hormone releasing hormone receptor)
- CNOT4 (CCR4-NOT transcription complex subunit 4)
- RTL10 (retrotransposon Gag like 10)
- FOLH1 (folate hydrolase 1)
- CEACAM21 (CEA cell adhesion molecule 21)
- DOK4 (docking protein 4)
- CYP2D6 (cytochrome P450 family 2 subfamily D member 6 (gene/pseudogene))
- PTPRC (protein tyrosine phosphatase receptor type C)
- ATP5MJ (ATP synthase membrane subunit j)
- CDH18 (cadherin 18)
- CES3 (carboxylesterase 3)
- ELF5 (E74 like ETS transcription factor 5)
- FKBP15 (FKBP prolyl isomerase family member 15)
- ALOX12 (arachidonate 12-lipoxygenase, 12S type)
- TFDP1 (transcription factor Dp-1)
- MYL9 (myosin light chain 9)
- DEGS1 (delta 4-desaturase, sphingolipid 1)
- CD44 (CD44 molecule (IN blood group))
- DDR1 (discoidin domain receptor tyrosine kinase 1)
- GRID2 (glutamate ionotropic receptor delta type subunit 2)
- AP4S1 (adaptor related protein complex 4 subunit sigma 1)
- BAD (BCL2 associated agonist of cell death)
- CD84 (CD84 molecule)
- CDKL5 (cyclin dependent kinase like 5)
- DUSP3 (dual specificity phosphatase 3)
- EIF4EBP1 (eukaryotic translation initiation factor 4E binding protein 1)
- ALOX12B (arachidonate 12-lipoxygenase, 12R type)
- ARHGDIB (Rho GDP dissociation inhibitor beta)
- ARIH2 (ariadne RBR E3 ubiquitin protein ligase 2)
- FMO2 (flavin containing dimethylaniline monoxygenase 2)
- FYN (FYN proto-oncogene, Src family tyrosine kinase)
- GFI1B (growth factor independent 1B transcriptional repressor)
- NUP160 (nucleoporin 160)
- IFNA2 (interferon alpha 2)
- ME2 (malic enzyme 2)
- LSR (lipolysis stimulated lipoprotein receptor)
- DSCC1 (DNA replication and sister chromatid cohesion 1)
- ANKLE2 (ankyrin repeat and LEM domain containing 2)
- FCAR (Fc alpha receptor)
- COL4A6 (collagen type IV alpha 6 chain)
- BMP1 (bone morphogenetic protein 1)
- ASS1 (argininosuccinate synthase 1)
- APC2 (APC regulator of Wnt signaling pathway 2)
- TIMM17B (translocase of inner mitochondrial membrane 17B)
- FLJ11292
- ANXA5 (annexin A5)
- COL5A1 (collagen type V alpha 1 chain)
- GPR65 (G protein-coupled receptor 65)
- OXCT1 (3-oxoacid CoA-transferase 1)
- DFFA (DNA fragmentation factor subunit alpha)
- EED (embryonic ectoderm development)
- GNAS (GNAS complex locus)
- ESRRA (estrogen related receptor alpha)
- FARSA (phenylalanyl-tRNA synthetase subunit alpha)
- GPR25 (G protein-coupled receptor 25)
- SNCA (synuclein alpha)
- CIC (capicua transcriptional repressor)
- CD47 (CD47 molecule)
- CLDN3 (claudin 3)
- BCAR3 (BCAR3 adaptor protein, NSP family member)
- BNC2 (basonuclin zinc finger protein 2)
- AMH (anti-Mullerian hormone)
- H2BC9 (H2B clustered histone 9)
- PSME2 (proteasome activator subunit 2)
- STAT5B (signal transducer and activator of transcription 5B)
- ADAM5 (ADAM metallopeptidase domain 5 (pseudogene))
- CDC123 (cell division cycle 123)
- ASB1 (ankyrin repeat and SOCS box containing 1)
- ATP6V1D (ATPase H+ transporting V1 subunit D)
- GTF2A1 (general transcription factor IIA subunit 1)
- CHEK1 (checkpoint kinase 1)
- AMD1 (adenosylmethionine decarboxylase 1)
- RPN1 (ribophorin I)
- ASPH (aspartate beta-hydroxylase)
- RNMT (RNA guanine-7 methyltransferase)
- H2AZ2 (H2A.Z variant histone 2)
- ADCY1 (adenylate cyclase 1)
- FUT2 (fucosyltransferase 2 (H blood group))
- ESS2 (ess-2 spliceosome associated protein)
- CENPA (centromere protein A)
- C2CD2 (C2 calcium dependent domain containing 2)
- ATP8B4 (ATPase phospholipid transporting 8B4 (putative))
- GMIP (GEM interacting protein)
- BTC (betacellulin)
- GABRR2 (gamma-aminobutyric acid type A receptor subunit rho2)
- MRM2 (mitochondrial rRNA methyltransferase 2)
- ARMC8 (armadillo repeat containing 8)
- CDC14A (cell division cycle 14A)
- GUCY1A2 (guanylate cyclase 1 soluble subunit alpha 2)
- CIAO3 (cytosolic iron-sulfur assembly component 3)
- TSPAN3 (tetraspanin 3)
- ARSB (arylsulfatase B)
- ALAD (aminolevulinate dehydratase)
- GUCA2B (guanylate cyclase activator 2B)
- ATP13A3 (ATPase 13A3)
- AAK1 (AP2 associated kinase 1)
- ADGRB3 (adhesion G protein-coupled receptor B3)
- HAMP (hepcidin antimicrobial peptide)
- CD6 (CD6 molecule)
- MAPK13 (mitogen-activated protein kinase 13)
- GPX7 (glutathione peroxidase 7)
- CHMP6 (charged multivesicular body protein 6)
- ARHGAP26 (Rho GTPase activating protein 26)
- CLDN9 (claudin 9)
- DAXX (death domain associated protein)
- CFLAR (CASP8 and FADD like apoptosis regulator)
